Organism: Homo sapiens
Source: Enrichr library Drug Perturbations from GEO
Set type: genes differentially expressed after treatment with a drug or compound
Resource: http://www.ncbi.nlm.nih.gov/geo/

Up-regulated or higher (245):
TMOD2, PIP4K2A, IGSF3, LRRTM4, GRIK2, SECTM1, ROBO2, FOXN3, LIMD2, PCDHB15, ABCC2, PPARGC1A, MDGA2, RNF122, MLANA, TCP11L2, LBH, OVOS2P, ST6GALNAC2, TRPM1, HACD4, KLHL24, EMP1, SEMA6A, SOX4,
SOCS6, CHRM1, HPGD, EHD4, CBR4, TPCN2, SNAI2, ATOSA, ACSF2, TMEM117, DIPK1C, OCA2, CD82, OLFML2B, PLXNC1, SLC9A9, TFAP2A-AS1, TSPAN10, CRYL1, FBXO32, SLC1A4, CCN3, CDC42EP4, C1S, TCN1,
AHCYL2, MXD4, LZTS1, FSTL5, MMP2, ENPP2, P2RX7, CALCOCO1, NCKAP5, MET, HCG4, PRELP, MR1, ZNF536, ASPA, ETS1, ENOX1, JUN, AAMDC, BMP1, SFTPC, LRRC39, CERS4, CA8, RASGRP3,
PPP2R5B, CABLES1, MGP, COL11A2, NIPAL2, BMF, GDPD5, KCNN2, TDRD7, TGFBR2, BHLHE41, PAX3, SPOCK1, MICAL1, SERPINF1, ATG2A, STAT2, ATP7A, RAB32, IFITM10, SULT1C2, GTF2A1L, CA5B, ARHGDIB, AMBN,
FAM53B, REPS2, SMPD1, ZMAT3, SETDB2, PLA2G6, IFI27L2, CRACD, SAMD9L, MTSS1, SHC4, BCAN, CD36, SELENBP1, JAKMIP2, MRPL44, OPTN, CDK15, PLCD4, CPM, KLF13, DNAAF9, RNF144A, RFTN2, H2BC21,
SEC14L1, CYP7B1, RTP4, TNS1, CST1, CDKL5, MPZ, DUSP22, EPAS1, RAB30, HAS2, SNN, MLPH, ZNF528, PIK3R3, RAB3B, GPR85, ATL1, GPR158, FGFBP2, ABCB5, TMTC2, PLXNB1, CPQ, EPS15,
KCNS3, FAXDC2, OTX1, CMTM5, HBP1, NIBAN1, PCDHB10, ZFHX3, NFATC2, ZNF608, USP35, MBP, SESN3, RHOBTB1, ARHGAP24, SLC17A6, ID2, STK32A, TMOD1, CCN5, CAB39L, CEBPD, DDX60L, MEIS1, INSYN1,
CCDC171, KCNJ13, GALNT3, APOD, ARHGEF3, ACCSL, EPM2A, FLJ31715, TMEM198B, SCRG1, CREBRF, VXN, KCNAB2, PCDHA10, CCDC92, ARHGAP31, MAF, CERT1, CDH7, CNTN1, NPY6RP, DTX4, NAV1, NAV2, PCDHB11,
LGI3, RUNDC3A, TMEM140, TTLL1, CDH3, BEST1, HSD17B14, SGCD, GMPR, NREP, LINC01963, TRIM63, OLFML2A, TP53INP2, MCC, FMO4, ERVK-4, ADHFE1, RNASEL, ATG14, SLC7A8, RNF144B, HYKK, MATN2, RAB27A,
CITED1, IRAK4, C12orf76, PRSS23, LSAMP, ANGPTL7, GJA3, ETNK2, C21orf91, TUBA1A, MIR198, ENTREP1, PRKG1, PKNOX2, FLACC1, CTSF, PCDHB14, TYRP1, PPFIBP2, ARMH4

Down-regulated or lower (355):
ABCG2 ABHD17C ADAMTS1 ADGRL2 AGMO AMD1 ANAPC1P1 ANGPTL4 APLNR AREG ARHGAP11A ARHGAP29 ARHGAP6 ART3 ATAD2 ATAD5 AUNIP B3GNT7 B4GALT6 BIN3 BIN3-IT1 BLM BNIP3 BRCA2 BRIX1
BUB1 BUB1B CA9 CCND1 CCNE2 CD200 CDC25A CDC45 CDC6 CDC7 CDCA2 CDCA5 CDCA7 CDH19 CDK1 CDK11B CDK14 CDKN2B CEACAM1 CEMIP CEMIP2 CENPE CENPH CENPK CENPW
CHAC2 CHRNA5 CHRNA6 CIP2A CLSPN CNKSR2 CPA4 CPAP CPN1 CPNE5 CRIM1 CSF2RA CSGALNACT1 CSPG4 CTHRC1 CTPS1 CXADR CXCL8 DCBLD2 DDAH1 DDIAS DEPDC1 DEPDC4 DIAPH2-AS1 DIAPH3
DKK1 DLGAP1-AS1 DLGAP5 DLX2 DNA2 DNER DOCK5 DSCC1 DTL DUSP6 DYNLT3 E2F2 E2F5 E2F8 EGR1 EGR3 EHD3 ELOVL2 ERCC6L ERRFI1 ETV1 ETV4 ETV5 EWSAT1 EXO1
EXOC6 F2R F2RL2 FABP5P3 FAM133B FAM162A FAM216A FAM222A-AS1 FANCA FANCD2 FBXO5 FCER1G FERMT1 FGFRL1 FLRT2 FOSL1 FREM1 FST GATA3 GEM GINS2 GINS4 GJB1 GPAT3 GRAMD1B
H1-5 H2AC14 HASPIN HAUS6 HEG1 HELLS HEY1 HGF HJURP HK2 HMGA2 HMMR HPRT1 HROB HSPA4L ID1 IER3 IGFBP3 INHBA INPP5F ITGA10 ITGA3 ITGB3 ITPR1 KCNG4
KCNN4 KHDRBS3 KIF11 KIF14 KIF15 KIF18A KIF20B KIF23 KIF2C KITLG LANCL3 LCP1 LEF1 LIF LINC00326 LMNB1 LOC285847 LONRF2 LONRF3 LPL LRATD2 LRGUK LRP8 LYAR MAD2L1
MAMDC2 MAML3 MANSC1 MCAM MCM10 MCUB ME1 MFSD2A MMP1 MMS22L MOSMO MRGPRX4 MTBP MTFR2 MTHFD2 MUC13 MUC15 MYBL2 MYEOV NCAPG2 NCAPH NDC80 NDRG1 NES NET1
NOC3L NOCT NOLC1 NPR1 NR0B1 NR4A2 NRCAM NRXN3 NT5E NTS NUF2 NUP50 OIP5 ORC1 ORC6 OSBPL3 OTULINL PAPSS2 PAQR5 PARPBP PCLAF PDE3A PDE7B PDK1 PEG10
PFKFB4 PGF PHLDA2 PLAUR PLCB4 PLEKHH2 PLK4 PLS1 PMAIP1 PNP PODXL POLA1 POLE2 POLQ POLR1B POLR1G POLR3G POU3F2 PPARG PRIM1 PTGS1 PTHLH PTTG1 PUM3 RAD51
RAD51AP1 RAD54L RFC3 RGS2 RGS5 RIBC2 RLBP1 RND3 RPL22L1 RRM2 RUMY4 S100A16 SACS SASS6 SCHIP1 SDC3 SEH1L SEMA3A SERPINB2 SERPIND1 SFXN1 SFXN2 SGMS2 SGO1 SH2B3
SHCBP1 SHISA2 SHROOM3 SKA1 SLAMF7 SLC16A6 SLC19A3 SLC20A1 SLC25A19 SLC27A3 SLC2A1 SLC2A3 SLC7A11 SLC9A7 SLCO5A1 SLIT2 SLITRK6 SMAGP SMC2 SNAI1 SNORA56 SNORD22 SNORD25 SNORD26 SNORD27
SNORD78 SOSTDC1 SPAG5 SPATS1 SPC24 SPC25 SPRY1 SPRY2 SPRY4 SQOR SSTR5-AS1 ST3GAL1 STAMBPL1 STC1 STIL STK32B SUCNR1 SYTL5 TACC3 TAFA2 TESC TFRC TGFA TGM2 THBS2
TIAM2 TICRR TIPIN TLCD1 TLE4 TM4SF1 TM4SF19 TMA16 TMEM100 TMEM229A TNC TNFAIP3 TNFAIP6 TNFRSF12A TNFRSF19 TRIM51 TRIP13 TRPM8 TSPAN13 TTK UCN2 USP53 UTS2B VEGFA VGF
WDR76 WEE1 XRCC2 ZC3H13 ZEB1

Gene set: PLX4032 DB05238 human GSE50649 sample 2557
Study: GSE50649
